Organism: Homo sapiens
Source: Enrichr library RummaGEO DrugPerturbations 2025
Set type: genes differentially expressed after treatment with a drug or compound
Resource: https://rummageo.com/

Up-regulated or higher (1093):
A2ML1, A3GALT2, ABCA13, ABLIM1, ABTB1, ABTB2, ABTB3, ACADVL, ACSL5, ACTA2, ACTL8, ACY1, ADA, ADAM10, ADAM21, ADAM8, ADAMTS15, ADAMTS16, ADAMTS5, ADCYAP1R1, ADD2, ADD3, ADGRA2, ADGRF4, ADGRF5,
ADORA1, AGO3, AGO4, AHNAK, AKT1S1, AMIGO2, AMMECR1, AMPD3, ANAPC15, ANAPC16, ANGPT2, ANGPTL4, ANK1, ANK2, ANK3, ANKFN1, ANKRD28, ANKRD29, ANKRD42, ANKRD46, ANOS1, ANTXR1, AOC2, AOPEP, APH1B,
APRT, AREG, ARHGAP21, ARHGAP26, ARHGAP32, ARHGAP40, ARHGEF2, ARID1B, ARL4C, ARL6IP1, ARRB1, ARRDC1, ARSA, ASAP2, ASH1L, ASNS, ASPH, ATF3, ATP13A3, ATP2B1, ATP5MJ, ATP6AP1, ATP8A1, ATP8A2, ATP8B3,
ATPSCKMT, ATXN1, AURKAIP1, AVPI1, B2M, B3GAT3, BATF3, BAZ2B, BBS2, BCAM, BCAT1, BCHE, BCL7A, BEAN1, BEND4, BEX2, BICD1, BIRC3, BLACAT1, BLOC1S1, BMP1, BMP6, BMPR1B, BMPR2, BNC2,
BNIP3L, BRD8, BRIP1, BRK1, BRWD3, BSN, BTBD19, BTBD3, BTG1, C11orf68, C12orf57, C13orf46, C19orf38, C1D, C1orf21, C1QL4, C20orf204, C21orf91, C4BPB, C7orf33, C8orf58, CABLES1, CABP7, CACNA2D4, CALM2,
CAMK2N1, CAPRIN2, CARD9, CATSPER2, CAV3, CAVIN1, CBFB, CCDC142, CCDC146, CCDC188, CCDC28B, CCDC74A, CCDC78, CCDC9B, CCND1, CCNL2, CD109, CD164, CD200, CD248, CD46, CD59, CD82, CD96, CDC42SE2,
CDH12, CDH13, CDK15, CDK17, CDK6, CDKN1B, CDKN2B, CEBPD, CEBPG, CEMIP, CEMIP2, CEP152, CEP85L, CERCAM, CFAP157, CFAP251, CFAP263, CFLAR, CHCHD1, CHD7, CHGB, CHIC1, CHMP1B, CHMP2A, CHMP4B,
CHPF2, CHST3, CHST4, CILK1, CIMAP1A, CITED1, CITED2, CLDN15, CLEC11A, CLEC18B, CLIP4, CMKLR2, CMTM4, CMTR2, CNIH3, CNTNAP3, CNTNAP3B, CNTNAP3C, CNTRL, COA1, COL4A1, COL4A2, COL7A1, COQ6, COQ7,
CORO2B, COX17, CPEB2, CPEB4, CPNE2, CPT1A, CR1, CREB5, CREBZF, CREG1, CRIM1, CRTAM, CSF1, CSRNP1, CST3, CSTB, CTDSPL, CTHRC1, CTU1, CTU2, CXCR4, CXCR6, CYP1B1, CYTH2, DAAM1,
DAAM2, DACT1, DCAF16, DCBLD1, DCDC2B, DCTN3, DCTN6, DDR1, DDR2, DDX49, DENND5B, DENND6A, DHRS2, DHRS3, DIAPH2, DISP1, DISP2, DKK2, DMAC1, DMPK, DNAH1, DNAJB9, DNAJC22, DNER, DNMBP,
DNPH1, DOCK2, DOCK3, DOCK4, DOCK6, DOK1, DOK3, DPAGT1, DPCD, DPF3, DPM3, DRC7, DUSP6, ECH1, ECSCR, EDA2R, EGR1, EGR2, EID1, EIF4E2, EIF4EBP2, ELL2, EMP1, EMP2, ENDOV,
ENOSF1, ENTPD4, ENTPD7, ENTREP1, EOGT, EPHA4, EPHA7, EPHB6, EPM2AIP1, ERCC6, ERFE, ERGIC3, ERRFI1, ETS1, ETV4, ETV6, EXOSC6, EXT1, EXTL2, F12, FAABTP, FAM107B, FAM13B, FAM167A, FAM178B,
FAM193B, FAM20C, FAM234B, FAM3C, FAM78A, FBN1, FBRS, FBXO32, FCGR2C, FGD6, FGFR1, FHL2, FKBP11, FKBP14, FKBP7, FLVCR2, FMC1-LUC7L2, FMNL2, FMNL3, FMO1, FN1, FNDC3A, FNDC3B, FOSL2, FOXD1,
FOXO3, FRMD4A, FRMD5, FRMD6, FSTL1, FUBP1, FYTTD1, G0S2, GABBR1, GADD45A, GALNT15, GALNT18, GALT, GARIN1B, GARRE1, GAS6, GCC2, GDF11, GDF5, GFPT2, GGCX, GGT7, GIMAP2, GJB2, GK5,
GLB1, GLI4, GLIPR1, GLMN, GLS2, GLT8D2, GLYAT, GMEB1, GMFG, GNAT2, GNAZ, GNG13, GNG2, GOLGA8A, GOLGA8B, GOLT1A, GON4L, GORASP1, GPAM, GPD1, GPR108, GPR132, GPR135, GPR176, GPR63,
GPR85, GRAMD1B, GRK5, GSTM3, GSTO1, GSTO2, GSTZ1, GTF2IRD2B, GTPBP2, GUCA1B, GVQW3, GYG2, GYPC, H1-2, H2AC6, H2BC12, H2BC5, HCFC1R1, HCN2, HECTD2, HEG1, HEMK1, HES7, HEXA, HHAT,
HHIP, HIC1, HIVEP2, HLA-B, HLA-C, HLTF, HMCN1, HMCN2, HMGA2, HMX3, HOXA1, HOXC8, HSD3B2, HSF2BP, HSF4, HTR7, IDUA, IER2, IFFO1, IFNAR2, IFNGR2, IFRD1, IGDCC3, IGF1R, IGF2BP1,
IGF2BP2, IGF2BP3, IGFBP7, IGLON5, IGSF3, IGSF9, IKBIP, IKZF2, IL1A, IL1RAPL1, IL27RA, IL7R, INAFM2, INHBA, IRF2BP2, IRF3, ITFG2, ITGA1, ITGA11, ITGA4, ITGA7, ITGAM, ITGB1, ITGB5, ITGB8,
ITM2C, ITPRID2, IVD, JAKMIP1, JARID2, JMJD7-PLA2G4B, KALRN, KBTBD2, KBTBD8, KCNC4, KCNG1, KCNH1, KCNH5, KCNJ2, KCNK2, KCNK6, KCNN4, KCTD11, KCTD20, KDM5B, KDM7A, KHDC4, KHDRBS3, KHNYN, KIAA0319L,
KIF26B, KIT, KLF15, KLF3, KLF6, KLHL4, KLHL9, KLRC2, KMT2C, KMT5B, KRABD2, L3MBTL1, LACTB, LAMA4, LAPTM4A, LARGE1, LATS1, LBHD1, LCAT, LDLRAD3, LENG1, LENG8, LENG9, LEPROT, LGR4,
LGR5, LHFPL2, LIF, LIMS1, LIN28B, LIN52, LMBR1L, LMO7, LNP1, LOC102724560, LONRF1, LOX, LOXL2, LOXL3, LPCAT2, LPP, LRP11, LRRC14, LRRC15, LRRC17, LRRC31, LRRN4, LRRTM2, LTB4R, LTBP1,
LY6E, LYRM1, LYRM2, LZTR1, MAGEA10, MALT1, MAMLD1, MAN2C1, MAP3K1, MAP3K2, MAP3K7CL, MAPK8IP3, MARCHF3, MARCHF4, MARCKS, MARK3, MAST4, MBTD1, MCTP1, MDC1, MDGA1, MED11, MED8, METRNL, MEX3A,
MFAP2, MFAP3, MIGA1, MIMS2, MMD, MMP14, MMP16, MMP2, MMP23B, MMP25, MMP3, MN1, MOB3B, MOGAT1, MORF4L1, MOSMO, MPP3, MPP4, MPZL1, MRGPRX3, MRNIP, MROH1, MRPL36, MRPL51, MRPL53,
MRPS33, MTF2, MTOR, MTSS2, MUC1, MYBL1, MYCBP, MYCBP2, MYDGF, MYEOV, MYL2, MYLK, MYRF, MZF1, NAB2, NABP1, NAGK, NALF1, NBPF14, NCAM1, NCBP2AS2, NCR3LG1, NDEL1, NDRG1, NDST1,
NDUFA12, NDUFAF3, NDUFAF8, NECAP1, NECTIN2, NECTIN3, NEDD4L, NEFL, NEGR1, NEIL1, NEK3, NEURL1B, NFAT5, NFATC2, NFATC2IP, NFE2L1, NFE2L3, NFKBIZ, NGRN, NHLRC3, NKAIN1, NLK, NNMT, NOG, NOTCH2,
NOX4, NPAS2, NPC2, NPTXR, NR1D2, NR1H2, NR3C1, NRBP2, NREP, NSD1, NT5C2, NTHL1, NTM, NTN4, NTNG2, NUAK1, NUDT14, NUPR1, OGA, OGFRL1, OGT, OR2A12, OR2M3, OSBP2, OSBPL10,
OSBPL6, OSMR, OSTM1, OTUD7A, PABPC1L, PAPPA, PARD6G, PARVG, PBLD, PCCB, PCDH12, PCDHAC1, PCDHB6, PCNX4, PDE10A, PDE4B, PDGFRA, PDPK1, PECAM1, PEG10, PEX39, PEX5L, PGGHG, PGRMC2, PHLDA1,
PHLDB2, PHYKPL, PIANP, PIF1, PIGL, PIGM, PIGU, PIMREG, PIP4K2B, PITPNC1, PLAGL2, PLAT, PLIN4, PLOD2, PLPP4, PLPP5, PLPP6, PLXDC2, PMAIP1, PMEPA1, PNISR, PNKD, PNKP, PODXL2, POLG2,
POLR2J3, POLR3D, POU2F2, PPAN-P2RY11, PPDPF, PPFIA4, PPFIBP1, PPIP5K1, PPP1R9B, PPP2R3C, PPP4R4, PRDM8, PRKCE, PRMT6, PRNP, PROSER3, PRPH2, PRSS12, PSG4, PSMG4, PTGER2, PTGFR, PTGFRN, PTGR3, PTHLH,
PTMS, PTPN12, PTPRE, PTPRG, PTPRK, PTPRM, PTPRU, PTTG1IP, PWWP2B, QTGAL, RAB11FIP1, RAB11FIP2, RAB17, RAB7B, RABL2A, RAET1E, RALGAPB, RAP1GAP2, RASA3, RASA4, RBFOX2, RBL1, RERE, RFX8, RGPD8,
RHOB, RHOBTB3, RHPN1, RIC1, RMI2, RMND5A, RNF141, RNF167, RNF207, RNF217, RNF24, ROPN1, RORA, RPL17-C18orf32, RPS27L, RPS6KA5, RSKR, RSPO1, RSRP1, RTN4, RTN4R, RUFY2, RUMY1, RUMY2, RUNX1,
RYR3, S1PR2, SACS, SALL1, SAMD4A, SCAF1, SCG2, SCG5, SCGB1A1, SCML2, SCN3B, SDC4, SEC14L1, SEC23A, SECISBP2, SECISBP2L, SEMA3A, SEMA3C, SEMA4C, SERPINA5, SERPINB7, SERPINE2, SERTAD4, SESN2, SETD5,
SETD6, SEZ6L2, SFMBT2, SFXN3, SFXN4, SGK1, SGPL1, SH2D2A, SH3TC2, SHC4, SHF, SHISA2, SHPRH, SHROOM2, SHROOM4, SIGIRR, SIK3, SINHCAF, SIPA1L1, SKIL, SLAMF9, SLC11A2, SLC16A2, SLC16A8, SLC16A9,
SLC17A5, SLC19A2, SLC1A3, SLC1A4, SLC22A15, SLC22A17, SLC25A13, SLC25A37, SLC25A53, SLC26A9, SLC29A2, SLC2A11, SLC2A3, SLC34A2, SLC35A4, SLC35B2, SLC35C1, SLC35F5, SLC36A1, SLC36A2, SLC38A1, SLC39A10, SLC4A7, SLC60A2, SLC6A9,
SLFN12L, SMAD7, SMCO1, SMIM29, SMTNL2, SMUG1, SMURF2, SNAP25, SNAPC5, SNCAIP, SNRNP48, SNTB1, SNX32, SORBS2, SOX15, SOX4, SOX5, SOX9, SP8, SP9, SPACA5, SPAG11A, SPARC, SPATA31A7, SPATA46,
SPCS3, SPDYE3, SPG7, SPIN3, SPINT2, SPOCK1, SPPL2B, SPRED1, SPRN, SPSB1, SPTB, SPTBN2, SRGAP1, SRPX, SSPN, ST3GAL1, ST3GAL5, ST6GAL2, ST6GALNAC1, ST8SIA5, STAMBPL1, STC1, STC2, STING1, STK17B,
STK32C, STK4, STOM, STX10, SUMF2, SUN2, SVEP1, SVIL, SYCE2, SYNGAP1, SYT17, TAF11, TAFA1, TAGLN, TANC2, TBC1D4, TBC1D8, TCF7L2, TEAD1, TENM2, TES, TF, TFPT, TG, TGFB2,
TGFBR2, TGIF1, THBS1, THBS2, THEM5, THSD1, TIGD1, TIMM8B, TIMP2, TIPE3, TLCD5, TLN2, TLR5, TM4SF18, TM4SF5, TMC7, TMCC3, TMEM129, TMEM143, TMEM156, TMEM167A, TMEM200A, TMEM209, TMEM245, TMEM64,
TMEM87A, TMEM8B, TMOD2, TMPRSS12, TMPRSS9, TMSB15B, TMSB15C, TMT1B, TNFAIP3, TNFRSF10D, TNFRSF14, TNFRSF21, TNFRSF25, TNFRSF9, TNFSF9, TNNC1, TNNT1, TOR1B, TP53TG3F, TPBG, TPM1, TPM2, TPST1, TRABD2A, TRAK1,
TRIAP1, TRIB1, TRIB2, TRIM41, TRIM52, TRIM69, TRO, TSC22D1, TSLP, TSPAN9, TTC14, TTC17, TTR, TUBA1A, TUBB, TUFT1, TUG1, TULP2, TUSC2, TWNK, TXNDC17, TXNRD2, UBA5, UBE2E3, UBN2,
UQCC2, VAMP1, VASN, VCAM1, VCX3B, VDR, VEGFA, VEGFC, VGF, VIPR1, VLDLR, VMP1, VN1R1, VPS36, VPS9D1, VSIG2, VXN, WASL, WBP1, WDR45, WDR73, WDR90, WFDC3, WIPF1, WNT5A,
WNT5B, WRN, WWTR1, XIAP, XIRP1, YAP1, YBEY, YIPF4, YIPF6, YIPF7, YJEFN3, YPEL5, ZBTB38, ZBTB46, ZBTB48, ZC3H10, ZC3HAV1L, ZCWPW1, ZFHX3, ZFP62, ZFP82, ZFP91, ZFTRAF1, ZIC4, ZMYND8,
ZNF114, ZNF134, ZNF146, ZNF154, ZNF160, ZNF175, ZNF181, ZNF195, ZNF217, ZNF226, ZNF234, ZNF26, ZNF260, ZNF274, ZNF275, ZNF276, ZNF283, ZNF316, ZNF354B, ZNF385A, ZNF391, ZNF416, ZNF419, ZNF432, ZNF529,
ZNF550, ZNF559, ZNF583, ZNF595, ZNF618, ZNF692, ZNF697, ZNF7, ZNF704, ZNF792, ZNF814, ZNF84, ZNF891, ZNG1C, ZP2, ZRANB1, ZSCAN9, ZSWIM4

Down-regulated or lower (1297):
AATF ABCB10 ABCC9 ABCD3 ABCF3 ABI3BP ACD ACER3 ACLY ACO1 ACOD1 ACOX1 ACSL4 ACTN4 ACTR3 ACTR3B ADAM12 ADAM15 ADAM9 ADAMTS1 ADAMTS2 ADAMTS6 ADAR ADCY1 ADD1
ADGRG1 ADGRG6 ADGRL4 ADH5 ADISSP ADORA2B AEBP1 AFAP1 AFF4 AGA AGFG2 AGL AGRN AHCYL1 AHSA1 AIDA AIMP2 AJUBA AKAP1 AKAP12 AKAP8 AKR1B1 ALDH18A1 ALDH1A3 ALDH1L1
ALKBH5 AMPD2 ANAPC1 ANAPC4 ANKH ANKRD1 ANKRD13A ANKRD52 ANKS6 ANLN ANO10 ANP32E ANXA2 ANXA5 ANXA6 AOX1 AP1M1 AP2A2 AP2B1 AP2M1 AP2S1 AP3D1 APEH APEX2 API5
APOOL APPBP2 ARF1 ARF3 ARHGAP1 ARHGAP18 ARHGAP5 ARHGDIA ARHGEF18 ARHGEF28 ARIH1 ARL13B ARL2BP ARL5B ARPC4-TTLL3 ARPC5 ARRDC4 ARSJ ASB7 ASCC3 ASDURF ASF1B ASH2L ATAD2 ATAD3A
ATE1 ATG2A ATG3 ATL3 ATP2B4 ATP5F1A ATP5PB ATP6V0A1 ATP6V0D1 ATP8B2 ATPAF1 ATXN2L AXL B3GALT6 B3GLCT B3GNT5 BABAM2 BAK1 BASP1 BAZ1B BCCIP BCL2L1 BCL2L13 BCL7B BCLAF1
BCR BICD2 BIRC2 BIRC5 BLTP2 BMPR1A BNC1 BRCA1 BRD2 BRD7 BRF1 BRI3BP BRPF3 BTBD2 BTG3 BTN2A2 BTRC C10orf143 C6orf62 C6orf89 C9orf72 CABLES2 CACYBP CALM1 CALM3
CAMK1G CAMK2G CAMSAP1 CANX CAPN1 CAPN2 CAPN5 CAPZA1 CAPZA2 CAPZB CARD10 CARM1 CARS1 CAV1 CBX6 CCBE1 CCDC190 CCDC50 CCDC61 CCDC69 CCDC92 CCM2 CCNB1 CCNE1 CCNF
CCT2 CCT3 CCT4 CCT5 CCT6A CCT7 CD2AP CD9 CD99L2 CDC25A CDC27 CDC37 CDC50A CDCA4 CDCA7 CDCA7L CDH5 CDK16 CDK5RAP1 CDK9 CENPB CENPX CEP57 CERS6 CFAP20DC
CHAF1A CHCHD3 CHD3 CHML CHORDC1 CHRDL1 CHST12 CIAO2A CIP2A CKAP4 CKS2 CLIP1 CLSTN1 CLTC CMAS CMIP CMPK1 CMTM6 CNOT1 CNOT9 COASY COG8 COL12A1 COL4A6 COL6A3
COPA COPB2 COQ8A CORO1C CPA4 CPNE3 CPTP CREB3L2 CRISPLD2 CRMP1 CS CSDE1 CSNK2A2 CSPG4 CSRP1 CSRP2 CTBP1 CTDSP2 CTIF CTSK CTTN CUL2 CUL4B CXCL5 CXCL8
CXXC1 CYB561 CYB5B CYBA CYBC1 CYLD DAG1 DARS1 DBNL DBR1 DCAF6 DCDC2 DCLRE1A DCTN1 DDB1 DDHD2 DDRGK1 DDX1 DDX10 DDX24 DDX39A DDX46 DDX47 DDX56 DEK
DENND2A DFFA DGAT2 DGKZ DHCR24 DHX16 DHX37 DHX40 DHX8 DHX9 DIAPH1 DIP2B DLC1 DLG1 DNAJA1 DNAJB1 DNAJB14 DNAJC11 DNAJC5 DNAJC8 DNM1 DNMT1 DNTTIP2 DOT1L DPH2
DPP3 DPY19L1 DPYSL3 DTL DTX3L DUSP12 DUSP16 DUSP4 DVL1 DYNC1H1 DYNC1I2 DYNC2H1 DYNLL2 DZIP3 E2F1 E2F6 E2F8 EAF1 ECI2 ECPAS EDC3 EDIL3 EEA1 EEF1A1 EEF1G
EEF2 EEIG1 EFHD2 EFTUD2 EHD1 EHD2 EI24 EIF1AX EIF2AK1 EIF2AK2 EIF2S1 EIF2S3 EIF3A EIF3B EIF3D EIF3H EIF3I EIF3L EIF3M EIF4A1 EIF4A2 EIF4A3 EIF4G1 EIF4G2 EIF4G3
EIF4H EIF5 EIF5AL1 ELAC2 ELOF1 ELOVL5 EMC2 ENAH ENO1 ENO2 ENTPD3 EPB41L2 EPHA2 EPHB2 EPHX1 EPN2 EPRS1 ERAL1 ERC1 EREG ERGIC2 ERMP1 ERO1A ESCO2 ESM1
ESYT1 EXO1 EXOC5 EXOC6B EXT2 EXTL3 EZR FABP4 FAM110A FAM111B FAM114A1 FAM114A2 FAM120A FAM50A FAM53C FAR1 FARSA FASN FASTKD2 FBLIM1 FBXL7 FBXO9 FEM1C FEN1 FERMT1
FGD1 FGF5 FGFR1OP2 FIGNL1 FKBP4 FKBP5 FLNA FLNC FMN1 FOXM1 FPGS FSAF1 FST FUBP3 FZD6 G3BP1 GALNT10 GALNT2 GALNT6 GAPVD1 GART GATA2 GATAD2A GBE1 GCLM
GDI1 GDI2 GEMIN5 GET4 GGA3 GGT5 GIPC1 GIT1 GLE1 GLG1 GLI3 GLIS3 GLO1 GLOD4 GLTP GLUL GNL3L GNPTAB GOLM1 GOLM2 GOLT1B GOT2 GPRIN1 GPX8 GRPEL1
GSR GTF3C1 GTF3C4 GTF3C5 GUK1 H6PD HABP4 HADHA HBEGF HDAC3 HDAC6 HDLBP HEATR1 HECTD3 HELLS HERC4 HEXIM1 HFE HLA-DRA HMGB1 HMGB3 HMGN1 HMOX1 HNRNPA0 HNRNPA1
HNRNPA3 HNRNPAB HNRNPD HNRNPH2 HNRNPK HNRNPU HS1BP3 HSD17B4 HSP90AA1 HSP90AB1 HSP90B1 HSPA1A HSPA1B HSPA4 HSPA4L HSPA5 HSPA8 HSPA9 HSPD1 HSPH1 HTATIP2 HTATSF1 HUWE1 HYOU1 ICMT
ID3 IDE IDH2 IDH3A IDS IER5 IFT74 IGFBP4 IKZF5 IL11 IL13RA1 IL1B IL33R ILF2 ILF3 ILK ILRUN ING5 INSIG1 INTS13 INTS3 INTS8 IPO5 IPO9 IPPK
IQGAP1 IRAK1 IREB2 ITPK1 ITPR1 ITPR3 KANK1 KANK2 KCNH8 KCNJ8 KCNMA1 KCTD1 KCTD10 KCTD2 KDELR2 KDM2B KIF1C KIF21A KIF21B KIF3C KIF5B KIF5C KIRREL1 KLHL21 KPNA6
KRR1 KRT7 KRT8 KRT81 LAMA5 LAMB3 LANCL1 LARP4 LASP1 LDHB LETM1 LIFR LIMD2 LIMK1 LLGL1 LMBRD2 LMF2 LMNA LMNB2 LMO4 LPCAT1 LPCAT3 LPIN1 LPIN2 LRCH3
LRP8 LRPAP1 LRRC20 LRRC47 LRRC8A LRRC8E LTAP1 LYAR LYPLA1 LYPLA2 MACIR MACROH2A1 MAFG MAGEH1 MAP2K3 MAP3K3 MAP7D1 MAP7D3 MAPK9 MAPKAP1 MAPRE1 MARCHF9 MAST3 MAT2A MAT2B
MBD4 MBLAC2 MBOAT2 MBOAT7 MCCC1 MCM10 MCM3 MCM4 MCM5 MCM6 MCM7 MCM8 MDK MEAK7 MECOM MECP2 MED12 MEF2D METAP1 METTL9 MGAT5 MGLL MGRN1 MICAL2 MICOS10-NBL1
MIDEAS MITF MKI67 MKLN1 MLLT1 MLLT11 MLPH MLXIP MMP1 MOB1A MOCOS MOCS2 MORC3 MOXD1 MPRIP MRE11 MRGBP MRPS27 MRTFA MSH6 MSL1 MSN MTA2 MTA3 MTAP
MTCH1 MTCL1 MTDH MTHFD1 MTMR10 MTMR11 MTMR12 MTPN MVP MXD4 MYCT1 MYEF2 MYH10 MYH9 MYO5A MYO6 MYOF MYPN MYT1 N4BP2 NAA50 NACC2 NADK NAP1L1 NAP1L4
NARS1 NAT10 NAV1 NCAPD3 NCAPG NCAPG2 NCBP2 NCLN NCOA4 NCOA5 NDC1 NDRG3 NDUFA10 NDUFS1 NEDD4 NEO1 NEXN NFATC4 NFRKB NFXL1 NFYA NGFR NHERF2 NIBAN1 NIBAN2
NKIRAS1 NLN NMD3 NMNAT2 NMRAL1 NMT1 NOB1 NOL11 NOL6 NONO NOP14 NOP56 NPLOC4 NPM1 NPPC NPR2 NPRL3 NQO1 NR2F2 NRDC NRIP1 NRK NRP2 NRSN2 NSD2
NSRP1 NSUN4 NT5C3B NUBP2 NUCB1 NUDC NUDCD3 NUDT21 NUFIP2 NUMA1 NUP133 NUP153 NUP155 NUP188 NUP50 NUP85 NXN OAZ1 OAZ2 OBSL1 OCRL OGDH OLA1 OPN3 OR2W3
OR6F1 OTUD7B P3H2 PA2G4 PABPC4 PACRGL PAK1IP1 PALM2AKAP2 PALS1 PAMR1 PANK3 PAPSS2 PAQR8 PARP1 PAXBP1 PCBD1 PCDHB16 PCF11 PCLO PCNP PCYT1A PDCD10 PDE1C PDE4DIP PDE7B
PDHA1 PDIA4 PEBP1 PEF1 PER2 PEX19 PFKFB3 PFKP PGAM4 PGF PGK1 PGM2L1 PHB1 PHF13 PHGDH PHKB PHLDA3 PI4KA PI4KB PIK3R2 PIR PITHD1 PJA2 PKIA PKMYT1
PKN1 PLAA PLCB3 PLCE1 PLD2 PLEKHA6 PLEKHA8 PLEKHO1 PLK2 PLPPR2 PLS3 PLXND1 PMM2 PMS2 PNPLA6 PNPO POFUT1 POLA1 POLDIP2 POLDIP3 POLE POLM POLR1A POLR1F POLR2A
POM121 POM121C PORCN PPARD PPARG PPIL4 PPM1F PPM1G PPP1R15B PPP1R26 PPP2R1A PPP2R2D PPP2R5D PPP3R1 PPP4R1 PRAME PRC1 PREX1 PRKACB PRKAG2 PRKAR1B PRKCA PRKCSH PRKDC PROCR
PROS1 PRPF19 PRPF38A PRPF4 PRPF40A PRPF6 PRPF8 PRRC2A PRRC2C PRXL2A PSD3 PSD4 PSIP1 PSMA1 PSMC1 PSMC4 PSMD1 PSMD11 PSMD14 PSMD2 PSMD5 PSME3 PSME3IP1 PTK7 PTMA
PTP4A3 PTPMT1 PTPN1 PTPN9 PTPRF PTX3 PWP1 PYDC1 QRICH1 QSER1 QSOX1 QSOX2 QTMAN R3HDM1 RAB31 RAB35 RAB3B RAB3GAP1 RAB7A RAB8A RABL6 RAD23B RALGAPA2 RALGPS2 RANBP9
RANGAP1 RAP2B RASAL3 RASGRF1 RBBP6 RBM41 RBM8A RCBTB1 RCC1 RDH14 REPS1 REXO4 RFLNA RFXAP RGS4 RHBDD1 RHBDD2 RHOC RIC8A RIN3 RIPOR1 RNASEH1 RND3 RNF10 RNF103-CHMP3
RNF4 RPE RPL15 RPL17-C18orf32 RPL27 RPL3 RPL5 RPL6 RPLP0 RPRD1A RPS10 RPS15A RPS4X RPS6KA1 RPS6KB1 RPS7 RPSA RPTOR RRAS2 RRM1 RRM2 RRP15 RRP1B RSRC2 RTF2
RTN3 RUSF1 RWDD1 S100A6 SAFB SAMHD1 SAR1A SART1 SART3 SBF1 SCAF1 SCAMP1 SCARF1 SCD SCGB1D1 SCRIB SDCCAG8 SEC16A SEC23B SEC61A1 SEC62 SEMA3F SEMA5A SEMA6B SEMA7A
SENP1 SEPHS1 SEPTIN2 SERBP1 SERPINB2 SERPINE1 SERPINH1 SESN3 SET SF1 SF3A1 SF3A3 SF3B1 SF3B3 SFRP1 SFTPA2 SGSH SGSM3 SH3BP5L SH3PXD2A SH3PXD2B SHANK2 SHC1 SHLD2 SHMT2
SHQ1 SIGLEC15 SIN3A SIN3B SIRT1 SKA1 SKI SLC16A1 SLC19A1 SLC20A1 SLC25A11 SLC25A22 SLC25A25 SLC25A39 SLC25A4 SLC25A44 SLC25A6 SLC30A1 SLC35B4 SLC41A3 SLC44A1 SLC45A4 SLC4A8 SLC6A17 SLC6A4
SLC6A8 SLC71A2 SLC7A11 SLFN11 SLIT2 SMARCA1 SMARCC2 SMARCD1 SMC1A SMC3 SMCHD1 SMIM13 SMOC2 SMTN SND1 SNRNP40 SNRNP70 SNRPB SNUPN SNX33 SOAT1 SOD1 SOD2 SORCS3 SP2
SPAG5 SPATA20 SPATS2L SPC25 SPECC1L SPEG SPHK1 SPOPL SPPL2A SPRING1 SPRTN SPTBN1 SPTLC2 SQSTM1 SRBD1 SRC SRD5A1 SRF SRFBP1 SRGN SRI SRP68 SRPK1 SRRT SRSF3
SRSF6 SRSF7 SSBP4 SSH1 SSR3 ST13 STARD7 STIP1 STK25 STXBP4 SUCLG2 SUMF1 SUPT6H SUZ12 SYCP2 SYNC SYNPO SYT12 SZRD1 TAB2 TAC4 TACC3 TAF9B TAGLN2 TAOK3
TARBP2 TBC1D10B TBC1D16 TBC1D22A TBC1D2B TBC1D5 TBCE TCEA1 TCF19 TCF7L1 TCHP TCP1 TELO2 TENT4A TEX2 TFDP1 TFDP2 TFRC TGFBRAP1 TGM2 THOP1 THRAP3 TIAM1 TIE1 TIMP3
TJP2 TK1 TLN1 TM9SF3 TMED10 TMED2 TMED8 TMEM109 TMEM184B TMEM41A TMEM43 TMEM94 TMPRSS15 TMX3 TMX4 TNFAIP2 TNPO3 TNS3 TOB1 TOB2 TOE1 TOM1L2 TOMM34 TOP1 TOP2A
TOP2B TOR1A TOX TP53BP1 TPD52L2 TPM3 TPR TPX2 TRABD TRAF7 TRAFD1 TRAPPC9 TRIM26 TRIM28 TRIM37 TRIM58 TRIP12 TRIP6 TRIQK TRMT1L TRPM2 TRPM7 TSC2 TSPAN14 TSPAN8
TTC3 TTLL12 TUBA1B TUBGCP5 TXN2 TXNDC5 TXNIP TXNRD1 TYW1 TYW3 U2AF1 U2SURP UBA1 UBE2K UBE2O UBE4A UBE4B UBL4A UBR3 UBR7 UBXN2B UCHL1 UCHL5 UCK1 UFL1
UGDH UGT8 ULBP2 ULK2 UNC119B UNC45A UNG UNKL UPF2 UQCRC1 UROD USO1 USP1 USP11 USP22 USP36 USP40 USP48 USP49 USP7 UTP23 VAMP7 VANGL1 VAPB VARS1
VAT1 VAV2 VBP1 VCL VCP VDAC3 VPS35 VPS37B VPS45 WBP1L WDR1 WDR18 WDR19 WDR3 WDR36 WDR43 WDR46 WDR5 WDR6 WDR77 WWC3 WWP1 XPO1 XPO5 XPO6
XPOT XRCC5 XRN2 YEATS2 YOD1 YRDC YTHDF1 YTHDF2 YWHAE YWHAG YWHAH ZBED1 ZC3H14 ZC3H15 ZCCHC24 ZDHHC5 ZDHHC8 ZFHX4 ZFP30 ZFP36L1 ZFR ZMAT3 ZMIZ1 ZMPSTE24 ZMYM3
ZNF100 ZNF106 ZNF148 ZNF185 ZNF254 ZNF282 ZNF346 ZNF395 ZNF438 ZNF512B ZNF592 ZNF664 ZNF672 ZNF675 ZNF708 ZNF71 ZNF724 ZNF91 ZSWIM6 ZWINT ZYG11B ZZZ3

Gene set: GSE206226 2 V 3 CISPLATIN HUMAN
Study: GSE206226
